CABOZANTINIB
Homo sapiens, PTMsigDB

Category: sites that change under a drug in P100 assays

Proteins with sites that go up (85):
- PIKFYVE (phosphoinositide kinase, FYVE-type zinc finger containing): S1754 up
- RNF20 (ring finger protein 20): S138 up
- CEP170B (centrosomal protein 170B): S492 up
- MAPKBP1 (mitogen-activated protein kinase binding protein 1): S18 up
- ASAP3 (ArfGAP with SH3 domain, ankyrin repeat and PH domain 3): S286 up
- AKAP13 (A-kinase anchoring protein 13): S1565 up
- MATR3 (matrin 3): S188 up
- MARCKSL1 (MARCKS like 1): S36 up
- SLC4A1AP (solute carrier family 4 member 1 adaptor protein): S82 up
- DNTTIP2 (deoxynucleotidyltransferase terminal interacting protein 2): S381 up
- NOLC1 (nucleolar and coiled-body phosphoprotein 1): S623 up
- AKAP12 (A-kinase anchoring protein 12): S514 up
- INTS10 (integrator complex subunit 10): S231 up
- ZNF592 (zinc finger protein 592): S1089 up; S322 up
- ARFGEF3 (ARFGEF family member 3): S2061 up
- ZC2HC1A (zinc finger C2HC-type containing 1A): S292 up
- SIPA1 (signal-induced proliferation-associated 1): S67 up
- ZYX (zyxin): S267 up
- NPM1 (nucleophosmin 1): S4 up
- EIF4ENIF1 (eukaryotic translation initiation factor 4E nuclear import factor 1): S587 up; S670 up
- CDK17 (cyclin dependent kinase 17): S180 up
- PLEC (plectin): S21 up; S4382 up
- MAP7D1 (MAP7 domain containing 1): S399 up
- SH3GL1 (SH3 domain containing GRB2 like 1, endophilin A2): S288 up
- H1-10 (H1.10 linker histone): S31 up
- RBM15 (RNA binding motif protein 15): S674 up
- HP1BP3 (heterochromatin protein 1 binding protein 3): T51 up
- RSL1D1 (ribosomal L1 domain containing 1): S361 up
- HDGFL2 (HDGF like 2): S652 up
- ZNF24 (zinc finger protein 24): S274 up
- YTHDC1 (YTH N6-methyladenosine RNA binding protein C1): S424 up
- RPLP1 (ribosomal protein lateral stalk subunit P1): S104 up
- RBM26 (RNA binding motif protein 26): S127 up
- EIF3F (eukaryotic translation initiation factor 3 subunit F): S258 up
- EBAG9 (estrogen receptor binding site associated antigen 9): S36 up
- SAFB2 (scaffold attachment factor B2): S444 up
- CCDC137 (coiled-coil domain containing 137): S19 up
- SRGAP1 (SLIT-ROBO Rho GTPase activating protein 1): S917 up
- DMXL2 (Dmx like 2): S1857 up
- EDC4 (enhancer of mRNA decapping 4): S844 up
- DSTN (destrin, actin depolymerizing factor): S3 up
- SACK1H (scaffolding CK1 anchoring protein H): S411 up
- SMARCA5 (SNF2 related chromatin remodeling ATPase 5): S116 up
- CARMIL2 (capping protein regulator and myosin 1 linker 2): S1381 up
- BAG4 (BAG cochaperone 4): S179 up
- WRNIP1 (WRN helicase interacting protein 1): S65 up
- SEPTIN9 (septin 9): S85 up
- DYNC1LI2 (dynein cytoplasmic 1 light intermediate chain 2): S383 up
- GIGYF2 (GRB10 interacting GYF protein 2): S30 up
- PPIG (peptidylprolyl isomerase G): S687 up
- SRFBP1 (serum response factor binding protein 1): S203 up
- MEIS1 (Meis homeobox 1): S196 up
- HIRIP3 (HIRA interacting protein 3): S530 up
- HNRNPM (heterogeneous nuclear ribonucleoprotein M): S701 up; S528 up; S618 up
- GEMIN7 (gem nuclear organelle associated protein 7): T3 up
- JPT1 (Jupiter microtubule associated homolog 1): S87 up
- SRGAP2 (SLIT-ROBO Rho GTPase activating protein 2): S916 up
- RNPEP (arginyl aminopeptidase): S7 up
- PATJ (PATJ crumbs cell polarity complex component): T335 up
- HNRNPA2B1 (heterogeneous nuclear ribonucleoprotein A2/B1): S85 up
- LEMD2 (LEM domain nuclear envelope protein 2): S499 up
- MAP4 (microtubule associated protein 4): S825 up; S787 up
- MAP1A (microtubule associated protein 1A): S1172 up
- BUB1B (BUB1 mitotic checkpoint serine/threonine kinase B): S543 up
- TCOF1 (treacle ribosome biogenesis factor 1): S1350 up
- FXR2 (FMR1 autosomal homolog 2): T411 up
- NOC2L (NOC2 like nucleolar associated transcriptional repressor): S56 up
- CDYL (chromodomain Y like): S149 up
- TSC2 (TSC complex subunit 2): S1411 up
- MVB12A (multivesicular body subunit 12A): S175 up
- SPTBN1 (spectrin beta, non-erythrocytic 1): S2102 up
- ANAPC1 (anaphase promoting complex subunit 1): S688 up
- ZC3H18 (zinc finger CCCH-type containing 18): S868 up; S487 up
- UBAP2 (ubiquitin associated protein 2): S473 up
- LUC7L2 (LUC7 like 2, pre-mRNA splicing factor): S347 up
- TDRP (testis development related protein): S173 up
- CDCA3 (cell division cycle associated 3): S68 up
- RBM20 (RNA binding motif protein 20): S679 up
- RALBP1 (ralA binding protein 1): S29 up; S645 up
- AHNAK (AHNAK nucleoprotein): S559 up; S115 up
- TJP1 (tight junction protein 1): S1579 up
- NAP1L1 (nucleosome assembly protein 1 like 1): S69 up
- LDB1 (LIM domain binding 1): S302 up
- SREK1 (splicing regulatory glutamic acid and lysine rich protein 1): T363 up
- ZC3HC1 (zinc finger C3HC-type containing 1): S370 up

Proteins with sites that go down (71):
- PHLDB1 (pleckstrin homology like domain family B member 1): S461 down
- LEO1 (LEO1 component of Paf1/RNA polymerase II complex): S630 down
- CCDC88A (coiled-coil and HOOK domain protein 88A): S1417 down
- TTYH3 (tweety family member 3): S496 down
- TOP2B (DNA topoisomerase II beta): S1581 down
- BOD1L1 (biorientation of chromosomes in cell division 1 like 1): T733 down
- SON (SON DNA and RNA binding protein): S283 down
- CEP170 (centrosomal protein 170): S838 down
- RACGAP1 (Rac GTPase activating protein 1): S628 down
- MPRIP (myosin phosphatase Rho interacting protein): S619 down
- MICAL3 (microtubule associated monooxygenase, calponin and LIM domain containing 3): S1649 down
- HEXIM2 (HEXIM P-TEFb complex subunit 2): S76 down; S29 down
- USP20 (ubiquitin specific peptidase 20): S413 down
- NUMBL (NUMB like endocytic adaptor protein): S324 down
- CARMIL1 (capping protein regulator and myosin 1 linker 1): S1288 down
- IRS2 (insulin receptor substrate 2): S365 down
- C1orf198 (chromosome 1 open reading frame 198): S175 down
- MYO9B (myosin IXB): S717 down
- NCAPH2 (non-SMC condensin II complex subunit H2): S284 down
- CCNT2 (cyclin T2): S480 down
- NRDC (nardilysin convertase): S94 down
- PARD3 (par-3 family cell polarity regulator): S174 down
- BIN1 (bridging integrator 1): S296 down
- ILF3 (interleukin enhancer binding factor 3): S382 down
- RAP1GAP2 (RAP1 GTPase activating protein 2): S507 down
- SEPTIN7 (septin 7): T426 down
- EIF4G1 (eukaryotic translation initiation factor 4 gamma 1): S1147 down; S1185 down
- PACS2 (phosphofurin acidic cluster sorting protein 2): S453 down
- LIG1 (DNA ligase 1): T195 down
- CTNNBL1 (catenin beta like 1): S389 down
- ZFP36L1 (ZFP36 like 1 zinc finger CCCH-type): S54 down
- CENPC (centromere protein C): T130 down
- CTTN (cortactin): T401 down
- SLX4 (SLX4 structure-specific endonuclease subunit): S1028 down
- CAMSAP1 (calmodulin regulated spectrin associated protein 1): S872 down
- GSDMD (gasdermin D): S181 down
- FOXK1 (forkhead box K1): S101 down
- LARP1 (La ribonucleoprotein 1, translational regulator): S1056 down
- NEFM (neurofilament medium chain): S615 down
- CDC42EP4 (CDC42 effector protein 4): S292 down
- TNS1 (tensin 1): T775 down
- KIF4A (kinesin family member 4A): S394 down
- TJAP1 (tight junction associated protein 1): S531 down
- ZFC3H1 (zinc finger C3H1-type containing): S949 down
- PDCD5 (programmed cell death 5): S119 down
- SRSF11 (serine and arginine rich splicing factor 11): S483 down
- MISP (mitotic spindle positioning): S78 down
- SH3PXD2B (SH3 and PX domains 2B): S339 down
- FBXO42 (F-box protein 42): S488 down
- PUM2 (pumilio RNA binding family member 2): S587 down
- TACC2 (transforming acidic coiled-coil containing protein 2): S2569 down
- PKP3 (plakophilin 3): S314 down; S238 down
- PHF8 (PHD finger protein 8): S1021 down
- DTD1 (D-aminoacyl-tRNA deacylase 1): S197 down
- DBNL (drebrin like): T291 down
- LMO7 (LIM domain 7): S300 down
- TNIK (TRAF2 and NCK interacting kinase): S640 down
- RAI1 (retinoic acid induced 1): S1164 down
- LRRFIP1 (LRR binding FLII interacting protein 1): S16 down
- CASZ1 (castor zinc finger 1): S57 down
- CNOT12 (CCR4-NOT transcription complex subunit 12): S672 down
- CIAPIN1 (cytokine induced apoptosis inhibitor 1): S183 down
- TXLNA (taxilin alpha): S515 down
- DST (dystonin): S1382 down
- TNIP1 (TNFAIP3 interacting protein 1): S442 down
- TERF2IP (TERF2 interacting protein): S203 down
- RBM15B (RNA binding motif protein 15B): S562 down
- MYH9 (myosin heavy chain 9): S1943 down
- PARN (poly(A)-specific ribonuclease): S163 down
- NUP160 (nucleoporin 160): S1157 down
- IRS1 (insulin receptor substrate 1): S1101 down

Proteins with sites that go both ways (8):
- ACIN1 (apoptotic chromatin condensation inducer 1): S825 up; S216 down
- SRRM2 (serine/arginine repetitive matrix 2): T2289 down; S2449 up; S924 down
- SRRM1 (serine and arginine repetitive matrix 1): S450 up; S638 down; S653 down; S874 down
- BCLAF1 (BCL2 associated transcription factor 1): S268 up; S648 down; S496 down
- EEF2 (eukaryotic translation elongation factor 2): T57 up; S502 down
- MAP1B (microtubule associated protein 1B): S1653 up; S1400 down
- IGF2R (insulin like growth factor 2 receptor): S2484 up; S2409 down
- PRP4K (pre-mRNA processing factor kinase PRP4K): S277 up; Y849 down
